Organism: Homo sapiens
Source: Enrichr library LINCS L1000 Chem Pert
Set type: genes differentially expressed after treatment with a drug or compound
Resource: https://clue.io/

Up-regulated or higher (18):
AGRN, APOA1, ATP6V0A1, CEBPZ, CLOCK, COPZ1, DTNA, GSAP, HAVCR1, HUS1, INO80B, IPO9, LDHC, NRXN2, PIP, PIP4K2A, PPP2R5D, RACGAP1

Down-regulated or lower (8):
- CEP135 (centrosomal protein 135)
- AOX1 (aldehyde oxidase 1)
- PSMB10 (proteasome 20S subunit beta 10)
- CRYZ (crystallin zeta)
- CDK2 (cyclin dependent kinase 2)
- NALF2 (NALCN channel auxiliary factor 2)
- BRD4 (bromodomain containing 4)
- ARHGAP25 (Rho GTPase activating protein 25)

Gene list: CPC020 MCF7 24H-BRD-K67102207-10.0
